# FES

Organism: Homo sapiens
Source: Harmonizome dataset CM4AI KOLF21J CRISPRi Gene Perturbation Atlas
Set type: gene perturbation
Association: gene-gene perturbation associations by differential expression of gene A following perturbation of gene B
Measurement: gene expression by RNA-seq

FES proto-oncogene, tyrosine kinase. This gene encodes the human cellular counterpart of a feline sarcoma retrovirus protein with transforming capabilities. The gene product has tyrosine-specific protein kinase activity and that activity is required for maintenance of cellular transformation. Its chromosomal location has linked it to a specific translocation event identified in patients with acute promyelocytic leukemia but it is also involved in normal hematopoiesis as well as growth factor and cytokine receptor signaling. Alternative splicing results in multiple variants encoding different isoforms.[provided by RefSeq, Jan 2009] (NCBI Entrez Gene Database, 2242)

Increased expression (252):
OVOL1 C19orf67 KLK15 FAM90A1 SLC22A13 PDE7B SLC22A11 MST1R BAHCC1 RAD21L1 PKP1 CACNA1S TMEM229A SAMD15 FAM177B CD19 SPHKAP ALX4 CTF1 LOC124903233 GABRD DRP2 CXCL1 TMEM31 GAD1
GPR33 LOXHD1 ATP13A4 NACA2 LEP AVPR1B SLC26A7 WDR87 AGTR1 SPDYE6 CDH5 TMEM225 IZUMO1 SLC6A18 TAS2R39 DNMT3L LOC390937 PLVAP TMEM212 IZUMO3 RAI2 MSC NFAM1 TCAF2 MYCT1
SLC23A3 KCNRG ARSA PCDH8 AOX1 LMO1 C8orf48 SPAM1 OR51A7 ZEB2 PRSS41 CELA3A PDYN PCDHB8 ZNF467 ABHD16B OR7A17 DNAAF10 SIM1 SPRR2G FOXN4 WDR64 WNT16 DOK7 TSPAN1
SPATA22 IMPG2 C15orf62 MGAT4D ST6GALNAC1 CLEC20A CFAP107 DEFB131B CGB3 ODAD4 GK3 TMEM275 DERPC HAO2 OR1R1 GATA3 GATA6 PRG4 DMBX1 HAPLN2 CXCL16 CYP3A4 OR2AT4 MSX2 NR1I3
THPO NXPE1 ITK GZMM SH3TC1 ROPN1 PNPLA1 OR10AG1 OOSP1 PGA5 C9 C7orf57 SBSN TIMM10 MC1R MAGEB2 DEFB134 GNA15 CH25H NIM1K TTLL10 OR56A4 NXNL1 ZNF541 KCNS2
C11orf91 PCDHGB2 ALAS2 KRT17 POTEF POTEI ADGRF5 SP100 CARD6 FZD1 DMTN CELA2B TSPAN32 CDHR5 HMGCS2 TDRD10 DHH B4GALNT2 VAV1 GPR61 LYPD5 SLC25A34 RASA4 SMPD1 SRD5A2
MS4A1 DNTT DSC1 SLC6A13 CKAP2 IL36R TRIM55 GABRR3 EMP1 CGB7 ENTPD8 ISLR NR1D1 KCNJ15 LONRF3 OR6J1 ALDH8A1 GRAP2 CYP4B1 FCGR3B LYZ CD34 PTPN7 TAS2R46 SLCO1C1
HOXD13 ZPLD1 BOLA3 TMEM45B GALR3 OR5V1 MYO1G OR56B4 TMEM86B ANGPTL6 LAMP3 TRPM8 TRPM2 CD86 PRAP1 ZBED6 C2CD3 FOXO6 UBXN6 SYDE1 TIMM17B PIR TMBIM6 UBAP1L RMDN3
SALL1 DTNB RIF1 DBNDD1 C2orf72 CMTM2 UNC5CL FAM86B2 POLR2G YWHAG ARHGAP31 CLDN1 BCKDHB PSMB2 LGALS7B CD226 RLN1 GOLGA2 TMEM184B CCNL2 CD9 TRAPPC10 LRP2BP ANGEL1 ST13
CLCN6 AIF1L ZNF554 SEPTIN8 PDIK1L TMCC1 CCNQ ARHGEF19 C20orf96 DMAC1 ATP5F1D FAM228B ZMYND8 SNRPA1 TMEM98 CHIC1 CELSR2 MCM8 UBQLN2 SRRM2 PDXP SIRT7 FOXO1 NCAM1 CNFN
ARHGAP44 MFF

Decreased expression (120):
RDH16, PTPRB, SYNPO, TGFB3, GYPE, NLRC3, PON3, ALLC, SLC46A3, ZNF492, DPPA3, BMP2, C22orf23, PADI2, PRCD, DKK2, KPNA5, CPO, CYSRT1, PCDHGB4, OR2A7, CALHM2, CD53, KIAA1614, MYB,
ANO3, ST6GALNAC3, ABRAXAS1, MARCHF5, JAML, CFAP299, PLD6, CPAMD8, CYS1, PCDHB12, KCNE4, SCRT2, PLCL1, CDK20, GRHL1, POLM, C20orf203, TNFRSF1B, SRRM5, CBFA2T3, ABCC8, MSS51, PAPPA, DDIT4, FANCB,
TMEM37, FHIP1B, PRELID3B, ADD3, SLC22A1, SPICP3, PSD3, MAN1A2, PMVK, IGSF1, MBD2, EIF2D, FAT3, CFAP70, SOX3, GCAT, SENP1, TESMIN, FNIP2, ZNF763, SLC7A10, S100A16, SPATA12, YAF2, DBN1,
RYR3, TIMM13, SFMBT1, USP12, AP2A1, JRK, ENDOV, NPIPB11, MAT2A, INO80E, PLEKHN1, KBTBD12, IQCC, ASB16, ZNF93, DNAJA4, THAP2, CKLF, TRAPPC9, NHLRC3, CHCHD7, SLC4A2, PCNX4, COL27A1, NRP1,
SNAI1, LRRC4C, MED17, KIDINS220, RABAC1, VWA5A, KCNJ12, STAT3, POP4, RAB10, REST, HINFP, AGTRAP, COPS7A, GIGYF1, GTF2E2, RPUSD4, GRK2, PCF11, DUS4L
